# PGR KO MOUSE GSE39920 CREEDSID GENE 3077 UP

Organism: Mus musculus (genes given as human orthologs)
Source: ChEA3 benchmark signatures
Content: genes that go up after a single transcription factor is knocked out, knocked down or overexpressed (GEO study)

Genes (274):
RPS27A CLDN7 H2AC6 DLX5 COX7A2L AEBP1 GLO1 CNN1 APP LHB BSG MBTPS1 CKB THRAP3 AK3 GDF10 C12orf57 ALDOA EPN1 CUEDC1 RPL13 NUMA1 ECH1 HDAC7 DYNLL1
FAM171A1 SPRR2G SPRR1B EFTUD2 CSAD MAPK3 PPP4C GABARAPL1 PRPF6 FKBP8 DDX17 LGALS1 DDR2 THY1 NBL1 PHPT1 PLAT QARS DEK NSA2 COL18A1 RPS19 IGKC PSD FCGBP
LAMC2 TMOD3 SLC12A2 JOSD2 ERGIC3 ARPC4 RPL36 TMEM176B DIO2 NUTF2 PPP1CC IGKJ1 PAPSS1 CTNNB1 MED27 CTDSP2 LRP1 MUC1 NREP ANPEP MAGED1 YBX1 PRSS23 CD24 TGIF2
LBP ADD1 FCGRT PIGR ARL4C UBC ATP11A ALAD EEF2 TRIM28 CLN6 RPL6 JUN SF3A2 RPS26 RPL22L1 GPAM ERCC1 TXNDC5 MCAM NNT PSMD4 PIGQ MMP14 MDH2
PTPN13 RARRES2 ZC3H3 FBLN2 GTF2I PTOV1 RPLP0 LAMA3 MACF1 ABHD16A ELOB IGSF10 PDXK VCAN LY6E TGFB1I1 LLGL1 CCND1 IGFBP4 RACK1 AIMP1 SAFB PABPC1 MARCKSL1 GAS5
ITM2C TUBA1B GRB7 PCP4 UQCRH CDK4 RPS3 SLC25A19 CITED2 PLTP ARF5 TGIF1 SNRPB S100A11 HSPA1A TKT EIF4EBP2 FNDC1 ENTPD4 PCNA CTNND2 NUCB1 RPL8 SGCE CXCL14
INPPL1 COL6A2 CDC37 OGT RNPEP DCTN1 TRPC4AP ANGPTL2 ARF1 NDUFV1 MCM5 ABCF1 OGDH SOX4 RPL41 SERPINE2 GAA MYH14 EHMT2 HSPA1B GJB2 SGTA CAPN1 POLR2F ZMIZ2
PKM DUSP1 H2AC16 TMSB10 RPS11 DYNC1H1 HSPA8 EFNB2 TMEM123 LIMA1 CIRBP AAMP XIST LYPLA2 SERPINH1 HSPH1 SCARB1 NISCH ACAA2 NCOR2 PNRC2 LSP1 NUDT16L1 EEF1D HSP90AB1
COX6C MYL12B KRT8 ADRB2 TNFRSF19 RPL18 STMN1 KRT36 FN1 IFITM3 RMND5A DSP SNX9 EIF3C EIF3K IGK RPL19 JCHAIN PRKACB NPC2 ATP2A3 ALDH1A1 RPL34 FKBP9 PLAC8
PSAT1 CCT2 OAT RSRP1 ANKRD10 ERCC3 COPS6 HSD17B11 DPT CDH16 EYA2 PTPA CSRP1 ABL1 HMGB2 RIN2 PROM1 NUCLEOLIN HK1 RPS10 PTMS ATP5F1A ATP5F1E GAS6 COL6A1
REV3L ANXA5 TAGLN2 RAC1 FKBP4 PRDX1 TAPBP GSK3A PTPRS ELF3 IGDCC3 PCDHGA10 IRF4 GABARAP SLC44A1 DNAJC9 NOTCH3 EPC1 COX7C RPL28 B4GALT3 SUMO3 TACSTD2 RPL7A
